Organism: Homo sapiens
Source: Enrichr library RummaGEO DrugPerturbations 2025
Set type: genes differentially expressed after treatment with a drug or compound
Resource: https://rummageo.com/

Up-regulated or higher (6):
TLR7, CCDC169-SOHLH2, TULP3, NUMBL, CANX, INSIG1

Down-regulated or lower (15):
AP1S3 CFHR2 CSTB FKBP6 GRIN3B HTR2A HTR2B LARGE1 LILRA5 MYOCOS PDPN POU3F1 RGSL1 TRIM58 TTLL2

Set: GSE201409 1 V 4 COUMARIN HUMAN
Study: GSE201409
